PLAU
Homo sapiens, Harmonizome dataset LINCS L1000 CMAP CRISPR Knockout Consensus Signatures

plasminogen activator, urokinase. This gene encodes a serine protease involved in degradation of the extracellular matrix and possibly tumor cell migration and proliferation. A specific polymorphism in this gene may be associated with late-onset Alzheimer's disease and also with decreased affinity for fibrin-binding. This protein converts plasminogen to plasmin by specific cleavage of an Arg-Val bond in plasminogen. Plasmin in turn cleaves this protein at a Lys-Ile bond to form a two-chain derivative in which a single disulfide bond connects the amino-terminal A-chain to the catalytically active, carboxy-terminal B-chain. This two-chain derivative is also called HMW-uPA (high molecular weight uPA). HMW-uPA can be further processed into LMW-uPA (low molecular weight uPA) by cleavage of chain A into a short chain A (A1) and an amino-terminal fragment. LMW-uPA is proteolytically active but does not bind to the uPA receptor. Alternatively spliced transcript variants encoding different isoforms have been found for this gene. [provided by RefSeq, Feb 2009] (NCBI Entrez Gene Database, 5328)

Link: https://ncbi.nlm.nih.gov/gene/5328
Set type: gene perturbation
Association: gene-gene associations by differential expression of gene A following perturbation of gene B
Measurement: gene expression by L1000 assay

Increased expression (250):
CHP1, GNAS, XPO7, MECOM, EIF1AY, MEF2C, ARID4A, MX1, LRIG1, CASP2, HACD3, SCGB2A1, CRABP2, NFATC3, CANX, ALDH1A3, KDM5D, CA2, SCARB2, SPRR1B, KLK10, GOLM1, ATP1A1, WFDC2, SLPI,
DEFB1, IFI6, CRK, GTF2I, LAMP3, SERPINB4, ARG1, TFPI2, BST2, PRDX2, SCNN1A, CNTN1, RPS4Y1, SPRY1, AHCYL2, PRR7, SRSF1, IFITM3, TNNC1, IFI44L, GLTP, YIPF5, ISG15, IFIT1, S100A9,
SERPINB3, AHCYL1, KLK11, UBE2H, MSLN, EPHX1, ASAP1, CLEC11A, FIS1, AP1S1, CYP4B1, PXDN, BPIFA1, S100A8, LGALS3BP, ADORA2B, MCL1, SLIT2, PDIA3, HBEGF, LY6E, ENDOD1, TMEM45A, ACTB, SMAD5,
EXOC5, B4GALT1, DNAJA3, ANXA6, IFITM1, HAL, AHNAK, OGFOD1, COL3A1, DNAJC7, MPZL2, KCTD12, EDEM3, MSX1, GDE1, ZKSCAN1, DUSP4, ITGAM, ADAMTSL3, PRNP, HSPA5, RELN, TMED9, SCAMP1, SPIN1,
PDAP1, OPHN1, SCGB1A1, TNNT1, SFTPC, KPNB1, ARHGAP44, SNTB1, ALDH3A2, MID1IP1, NR2F2, CD14, DCTN4, CTSG, ZNF106, OAS2, FN1, CES1, ESR1, OXA1L, PLEKHA5, GAS7, SERPINB2, MEIS1, ZMYND11,
ISL1, PDZD2, UBXN7, TTN, SNAPC3, S100A2, FAM3C, ZMAT3, PPID, WASL, C4BPA, TYRP1, MOXD1, MKNK2, DYNLL1, BCHE, EIF4H, UGT2B17, ALOX5AP, SEMA3A, SPTBN1, SSR3, CTNNA1, LMAN1, MMP2,
KHDRBS3, MAPK14, GALNT6, STK24, LMNB1, NPM1, EXPH5, GANAB, CKAP4, MPO, MCC, ANO1, ITGA6, ME2, IFIT3, CCL14, ETV1, LIF, NELL1, ATP2B4, HIPK3, SLC35E1, PLAT, BEX3, ITGB3,
ACLY, BTBD3, TPBG, FKBP1A, GPX3, DCBLD2, AMOTL2, H1-0, PBX3, TMOD3, F12, TCAF1, P4HB, FBXW11, SERPINB8, C3, ZNF750, TPST2, CNN3, KLK7, LGALS1, CD9, ARPC1A, YBX3, ERBB3,
CYP2B6, ABHD17B, IFI27, CEBPB, IFITM2, HNRNPA0, EIF2AK2, RDX, RFC2, USP9Y, CDK5R1, ANP32A, KLF5, GPR37, RBM48, DNAJA1, ESRP1, CLDND1, ADAM10, PLTP, CLIP1, MYO1B, SOX4, KRT1, FOXF1,
FGF9, CS, CYB5A, TGM2, NR4A2, CTDSPL, MAB21L2, SUCLG2, GOT2, ARL6IP5, CST6, YWHAE, CFI, CAPZB, NR1H2, DBT, TACSTD2, NDFIP1, MYH10, SOX11, GAB1, HYOU1, LTA4H, NRN1, GAB2

Decreased expression (249):
IKZF1, DNAJC12, AKR1C3, CXCL5, NTS, DLK1, MAGEA3, TFF1, S100P, CYP1B1, KRT7, NID2, QPCT, AMIGO2, CD38, VCAM1, HS2ST1, STAT4, PRKACB, CXCL9, SMC1A, MYBL1, MAP7, COL11A1, ADIRF,
TM4SF1, KCNJ16, GALC, POLR2D, HEPH, SRC, KYNU, CEP15, PLAAT3, CHMP6, CXCL13, GZMB, GZMK, XYLT1, IL7R, AGR2, PXDC1, APOD, TOX3, COMP, AKR1C1, BHLHE41, MMP12, CXCL11, GALNT1,
TXNDC9, LCK, PLIN2, PPP1R3C, CRYM, CCL5, NEDD9, GNG11, MCUR1, OFD1, DNAJC6, CRISPLD2, NTRK2, MMP7, IL2RG, CLU, PIR, TARP, CD3D, NEBL, TIMP4, BTF3P11, SLC1A1, TNFAIP8, REG1A,
HOXC6, CD8A, SRGN, SPOCK1, ITGAV, PF4, GPX2, NNMT, PTPRCAP, EFHD2, PIP, PDK4, DEPTOR, CHMP4A, PAN2, SLC38A1, SKAP2, BUB3, CASP10, TBC1D15, KLRK1, ICAM2, NEFH, PLOD2, TNFRSF17,
XIC, ARMCX6, ETNK1, RAB21, SLC39A8, ENPP1, UCHL3, SLAMF7, TUBB2A, PBX1, OSBPL8, DDAH1, PLA2G7, RNF128, ADAMDEC1, GMDS, TSPAN4, TMEM158, MFAP5, QKI, IFNG, IL15, SLC17A3, KRT19, SERPINA1,
EPCAM, TM4SF20, GOLGA8A, ITGB4, ADAM12, FYB1, LGR4, ATP2A3, MLF1, TGFBR3, CCL8, MT1M, CHRDL1, BASP1, HBZ, MAGEB2, RTN1, DIPK1A, XCL1, CLEC10A, CD7, VPS13C, TSPYL5, CREM, ITK,
MSMB, PTBP2, MMD, HBB, GPNMB, POU2AF1, DCLK1, MMP3, PAX5, DKFZP586I1420, PPARG, NQO2, DHRS2, MAL, PERP, ADM, CCDC90B, GCH1, ATP2B1, CXCL10, COMMD3, MAMLD1, GLIPR1, MAGEA12, RELB,
AGA, MICALL2, NR2F1, CYCS, G3BP2, GPX7, ROBO1, HSD17B8, IGSF6, BIK, SPINT2, TFEC, NSL1, SIRT5, LACTB2, OSTM1, PIEZO1, CPS1, PLEKHM1, FGFR3, KLRB1, LSM6, PPIF, PRF1, TNFAIP6,
PDE1A, BNIP3, ACE2, CCL19, COL10A1, DUSP2, IL2RB, IDO1, LYZ, CNN1, MT1X, GZMH, SOCS1, TM4SF4, DUOX2, EVI2A, NXT2, AGTR1, ISG20, CHGB, STAT5A, GPRC5B, KRT81, PLXNC1, NFATC1,
SELE, COL14A1, CD79A, ACAA2, BIRC3, PSMC6, KRAS, IGFBP1, TNFRSF25, PLAAT1, AKR7A3, ELF5, BMI1, LIN28A, NAP1L3, NR0B1, FTH1, INA, ZSCAN18, CLIC2, MAST2, RRAS2, ACKR1, C3orf52
